Organism: Homo sapiens
Source: Enrichr library LINCS L1000 Chem Pert
Set type: genes differentially expressed after treatment with a drug or compound
Resource: https://clue.io/

Up-regulated or higher (35):
ALDH4A1, TIMM9, PRSS23, DSG2, WASHC3, GZMB, STX1A, DNTTIP2, DNASE1L1, DSN1, CCNC, ARHGEF6, ACO2, KLHL20, TAF6, KCND3, RETREG2, AAK1, FGA, CACYBP, NALF2, AMPD2, CNOT8, NPAS2, IL6ST,
ATG9A, PTPN13, CACNA1I, FAIM, AKR1C3, KLF3-AS1, ATP2B2, PPID, TRMT5, HUS1

Down-regulated or lower (48):
- ADCY9 (adenylate cyclase 9)
- PDK3 (pyruvate dehydrogenase kinase 3)
- COPZ1 (coat protein complex I subunit zeta 1)
- ZNF862 (zinc finger protein 862)
- COPS7B (COP9 signalosome subunit 7B)
- CASP1 (caspase 1)
- ASAP3 (ArfGAP with SH3 domain, ankyrin repeat and PH domain 3)
- ASMTL-AS1 (ASMTL antisense RNA 1)
- EHD1 (EH domain containing 1)
- HIP1R (huntingtin interacting protein 1 related)
- FPGS (folylpolyglutamate synthase)
- CDH2 (cadherin 2)
- BCR (BCR activator of RhoGEF and GTPase)
- CAT (catalase)
- NTRK2 (neurotrophic receptor tyrosine kinase 2)
- ATRX (ATRX chromatin remodeler)
- L1CAM (L1 cell adhesion molecule)
- VIPAS39 (VPS33B interacting protein, apical-basolateral polarity regulator, spe-39 homolog)
- ZZEF1 (zinc finger ZZ-type and EF-hand domain containing 1)
- KAZN (kazrin, periplakin interacting protein)
- CTRB2 (chymotrypsinogen B2)
- SEC22B (SEC22 homolog B, vesicle trafficking protein)
- ZNF83 (zinc finger protein 83)
- STK10 (serine/threonine kinase 10)
- DPM3 (dolichyl-phosphate mannosyltransferase subunit 3, regulatory)
- CYP2E1 (cytochrome P450 family 2 subfamily E member 1)
- PNLIPRP1 (pancreatic lipase related protein 1)
- DNAAF2 (dynein axonemal assembly factor 2)
- COCH (cochlin)
- IGFALS (insulin like growth factor binding protein acid labile subunit)
- FAM149B1 (family with sequence similarity 149 member B1)
- ALG6 (ALG6 alpha-1,3-glucosyltransferase)
- COPS8 (COP9 signalosome subunit 8)
- ADRB3 (adrenoceptor beta 3)
- DR1 (down-regulator of transcription 1)
- AMACR (alpha-methylacyl-CoA racemase)
- EI24 (EI24 autophagy associated transmembrane protein)
- ZZZ3 (zinc finger ZZ-type containing 3)
- KDM4B (lysine demethylase 4B)
- MYDGF (myeloid derived growth factor)
- ZNF821 (zinc finger protein 821)
- ERC2-IT1 (ERC2 intronic transcript 1)
- CEBPE (CCAAT enhancer binding protein epsilon)
- NUDT21 (nudix hydrolase 21)
- L1TD1 (LINE1 type transposase domain containing 1)
- CFAP68 (cilia and flagella associated protein 68)
- BICD2 (BICD cargo adaptor 2)
- ANO10 (anoctamin 10)

Set: CPC014 A375 6H-BRD-K51998148-10.0
